# Fenofibrate_COLO 205

Organism: Homo sapiens
Source: Harmonizome dataset Tahoe Therapeutics Tahoe 100M Perturbation Atlas
Set type: drug perturbation
Association: gene-drug perturbation associations by differential expression of gene following drug perturbation
Measurement: gene expression by RNA-seq

Fenofibrate perturbation in COLO 205 cell line (Tahoe Therapeutics)

Increased expression (100):
HSP90B1, HSPA5, BTBD9, ZMYND8, P4HA1, MBNL2, CANX, B2M, CALR, UBR2, RNF43, TXNIP, RUNX1, IFNGR1, MGAT5, RNF149, PDIA3, B4GALT5, PTEN, GFPT1, ZMYM2, UBC, PTBP3, ARGLU1, SORBS1,
DSPP, BCLAF1, MCTP2, NRIP1, SREBF2, ABHD2, PDIA4, DSCAM, H1-0, ATP1B1, PARP4, SBF2, FNDC3A, OGA, AHI1, CD46, GBE1, UBAC2, MYH9, EHF, PAN3, DENND4C, SNTB1, DIAPH3, PRELID2,
ELF3, FHIP1A, ERRFI1, USP3, ESYT2, LDHA, AFF1, RBM26, MEIS2, SEC24D, DDX17, PDK3, P4HB, DHRS3, ZDHHC20, RHOBTB3, HDLBP, GRK3, RAB1A, ENO1, ARRDC3, CPEB4, KMT2C, AP3B1, TM9SF3,
ARHGAP32, YEATS2, SCD, RBM39, FNDC3B, KDM3A, TOP2A, PDIA6, AOPEP, SUCO, XPO1, ATXN1, NEBL, GOLGA4, PJA2, AKAP9, ATP2C2, HYOU1, HELZ, MBOAT2, NAMPT, UBR5, NEDD9, HIVEP3, MXI1

Decreased expression (100):
- INTS6 (integrator complex subunit 6)
- ANXA2 (annexin A2)
- EGR1 (early growth response 1)
- RNF213 (ring finger protein 213)
- CYP3A5 (cytochrome P450 family 3 subfamily A member 5)
- HCN1 (hyperpolarization activated cyclic nucleotide gated potassium channel 1)
- PLSCR2 (phospholipid scramblase 2)
- RAB7A (RAB7A, member RAS oncogene family)
- AREG (amphiregulin)
- VCL (vinculin)
- STS (steroid sulfatase)
- EPSTI1 (epithelial stromal interaction 1)
- ZSWIM6 (zinc finger SWIM-type containing 6)
- NFAT5 (nuclear factor of activated T cells 5)
- LYZ (lysozyme)
- DNAJC15 (DnaJ heat shock protein family (Hsp40) member C15)
- RIGI (RNA sensor RIG-I)
- LMO7 (LIM domain 7)
- SP100 (SP100 nuclear body protein)
- TM4SF19 (transmembrane 4 L six family member 19)
- MX2 (MX dynamin like GTPase 2)
- RSAD2 (radical S-adenosyl methionine domain containing 2)
- MX1 (MX dynamin like GTPase 1)
- MCL1 (MCL1 apoptosis regulator, BCL2 family member)
- IFIT3 (interferon induced protein with tetratricopeptide repeats 3)
- ERN1 (endoplasmic reticulum to nucleus signaling 1)
- UBAP2 (ubiquitin associated protein 2)
- C6orf132 (chromosome 6 open reading frame 132)
- ARIH1 (ariadne RBR E3 ubiquitin protein ligase 1)
- TSHZ2 (teashirt zinc finger homeobox 2)
- NPSR1 (neuropeptide S receptor 1)
- NABP1 (nucleic acid binding protein 1)
- CATSPERB (catsper channel auxiliary subunit beta)
- XAF1 (XIAP associated factor 1)
- TMC5 (transmembrane channel like 5)
- TJP1 (tight junction protein 1)
- IGFBP3 (insulin like growth factor binding protein 3)
- PLSCR1 (phospholipid scramblase 1)
- TNS4 (tensin 4)
- AKAP13 (A-kinase anchoring protein 13)
- POU2F2 (POU class 2 homeobox 2)
- ERBIN (erbb2 interacting protein)
- MCTP1 (multiple C2 and transmembrane domain containing 1)
- GULP1 (GULP PTB domain containing engulfment adaptor 1)
- BAIAP2L1 (BAR/IMD domain containing adaptor protein 2 like 1)
- POF1B (POF1B actin binding protein)
- FBXO39 (F-box protein 39)
- DDX60L (DExD/H-box 60 like)
- PERP (p53 apoptosis effector related to PMP22)
- LOC102724023 (glutamine amidotransferase class 1 domain containing 3B)
- ACTG1 (actin gamma 1)
- HSP90AA1 (heat shock protein 90 alpha family class A member 1)
- FTL (ferritin light chain)
- MAP7 (microtubule associated protein 7)
- IFI6 (interferon alpha inducible protein 6)
- GMDS (GDP-mannose 4,6-dehydratase)
- EXT1 (exostosin glycosyltransferase 1)
- CTNNA1 (catenin alpha 1)
- EIF2AK2 (eukaryotic translation initiation factor 2 alpha kinase 2)
- SYNE2 (spectrin repeat containing nuclear envelope protein 2)
- IFIT2 (interferon induced protein with tetratricopeptide repeats 2)
- DDX60 (DExD/H-box helicase 60)
- PMP22 (peripheral myelin protein 22)
- EZR (ezrin)
- TM4SF1 (transmembrane 4 L six family member 1)
- SQSTM1 (sequestosome 1)
- SLC16A3 (solute carrier family 16 member 3)
- MUC20 (mucin 20, cell surface associated)
- MCU (mitochondrial calcium uniporter)
- SMAD3 (SMAD family member 3)
- RABGAP1L (RAB GTPase activating protein 1 like)
- FOSL1 (FOS like 1, AP-1 transcription factor subunit)
- SIPA1L2 (signal induced proliferation associated 1 like 2)
- GCLC (glutamate-cysteine ligase catalytic subunit)
- MAML2 (mastermind like transcriptional coactivator 2)
- TMSB10 (thymosin beta 10)
- EFNB2 (ephrin B2)
- PLA2G2A (phospholipase A2 group IIA)
- LRRC8A (leucine rich repeat containing 8 VRAC subunit A)
- PITPNC1 (phosphatidylinositol transfer protein cytoplasmic 1)
- NCEH1 (neutral cholesterol ester hydrolase 1)
- OAS2 (2'-5'-oligoadenylate synthetase 2)
- ZC3HAV1 (zinc finger CCCH-type containing, antiviral 1)
- BCL2L1 (BCL2 like 1)
- PDLIM5 (PDZ and LIM domain 5)
- PLEKHM1 (pleckstrin homology and RUN domain containing M1)
- HSPH1 (heat shock protein family H (Hsp110) member 1)
- LAMA4 (laminin subunit alpha 4)
- HOMER1 (homer scaffold protein 1)
- ZHX2 (zinc fingers and homeoboxes 2)
- MYO1E (myosin IE)
- KYNU (kynureninase)
- LCN2 (lipocalin 2)
- TPT1 (tumor protein, translationally-controlled 1)
- MYH14 (myosin heavy chain 14)
- LLGL2 (LLGL scribble cell polarity complex component 2)
- IFI27 (interferon alpha inducible protein 27)
- HKDC1 (hexokinase domain containing 1)
- SDCBP (syndecan binding protein)
- GK (glycerol kinase)
